Increased resistance to virus in Huh-7.5.1, Virus: HCoV-OC43 (Human coronavirus OC43) 3.0 MOI
Homo sapiens, BioGRID ORCS

KO of hit genes results in increased resistance to HCoV-OC43

Cells: Huh-7.5.1 (Huh-7 Cell)
Setup: Virus Exposure, 14 Days, Virus: HCoV-OC43 (Human coronavirus OC43) 3.0 MOI
Phenotype: response to virus
Library: GECKO v2 (CRISPRn, knockout, Cas9)
Format: Pool, positive selection
Genes scored: 20915
Analysis: MaGeCK
Hit criterion: Score.1 (MaGeCK Score) < 0.005
Study: Wang R (2020), PMID 33333024

Hits (560):
B3GALT6, SLC35B2, B3GAT3, B4GALT7, EXT2, EXTL3, EXT1, FAM20B, VPS16, M6PR, WDR81, UVRAG, UGDH, ZNF837, RAB7A, PTDSS1, NRIP1, SPNS1, KRT18, VPS11, SERF2, KEAP1, HSPB8, XYLT2, CDX2,
FGG, GABRB3, TOLLIP, EYA3, TSPY8, CCDC61, VPS33A, PIK3R4, PCDHA1, CCL1, JAK1, CCZ1B, PCNA, LGALS16, NDST1, NOP2, DEFB134, MAP2K4, PIGT, MIR320D1, MIR6790, PGAM2, PSMD4, GLYATL1, ANGPT2,
GHRH, OAF, EMID1, MIR586, NDP, OR13C4, ENY2, GALNT7, MIR6082, ATP8B1-AS1, VPS39, PIAS1, NAGPA, FAM221A, CLASP2, FGFBP1, KRT23, ZFX, BLOC1S1, COG6, LILRA1, SERPINB8, MATR3, PCDHGB1, IFITM3,
GDF1, RCBTB1, ZNF443, OAS1, DPYSL2, RUFY1, SIRT6, GAB1, SEC62, PITX1-AS1, SLC7A7, MFSD12, MIR4697, CRIP1, RLF, OCEL1, BBS12, WDR91, SULT1C2, TP73, PIDD1, MAP3K7, AFF4, PFDN1, BECN1,
TAF7L, ZNF536, RNF183, ASPDH, ASZ1, MIR4497, CTSA, P2RY1, DMC1, PCDHGA9, PCDHGC4, PCDHGC3, ANXA13, ARL8B, TAS2R14, OR1J1, SCAP, PPP2R2C, SPINT2, PLGRKT, ZDHHC17, EIF4G2, PDE6H, KCND1, RHOG,
CERCAM, GSX2, CXCL16, UNC79, JUN, CLEC16A, ETNK1, BEND4, B3GALT1, AMN1, MAGEB10, DEFB108B, TAB2, ARL11, DDX51, SUMO4, PGGT1B, COG5, CHST6, AMBRA1, TMSB15B, MAGEB6, POPDC3, APOBEC4, CUTA,
CHST3, LPAR4, HPCAL4, NFKB1, KRTAP20-3, SH2D4A, ABCA7, MIR8075, CYP4F11, KSR1, CANT1, CTSL, MIR181C, SMIM21, RAB31, UBL4A, PTCHD3, GCNT2, CDH10, LMOD2, MIR7974, KAZN, TSPY3, TPSD1, ZFP36L2,
TCF7L2, MIR936, OSER1, ZC3H11D, HIGD1B, LRRC70, CREBZF, FBXO47, P2RY14, MIR4763, RC3H1, PCDHA4, PCDHA10, PCDHA8, EMP1, RAB2A, ETV6, PCDHA7, DARS1, PCDHA13, EPPIN, BCAT2, DNAH5, PLA2G4C, DNAI3,
MIR7704, WASHC5, NOTCH4, MIR1296, MIR4280, SYT4, PIGL, DERA, RGP1, PPP1R3B, SIRPG, SLC5A5, ADAM19, TRABD2B, SPRY4, ACOX2, MIR4636, TRIM54, MGP, FOXB1, OSR1, MRPL32, METTL2B, TCL1B, HDGFL2,
CCL23, MIR557, IGSF10, MIR221, ZFAT, ZBTB26, BCAS2, CD22, TMEM41B, SLC24A2, CEACAM20, GKN1, GULP1, COPZ1, SCG3, MYL4, CCDC167, MIR4308, MIR1237, JMJD7-PLA2G4B, JMJD7, SCRG1, RHOA, EML5, MCF2L,
TAF1B, SYN2, LPCAT4, SLX4IP, MGA, CFAP53, FGF18, CABCOCO1, PRDM16, DUSP8, MIR17, ASB14, FBXO6, GSTO1, ISG15, MIR499B, CHRNE, PLIN1, TDRD7, ERLN, CHI3L1, RPS6KA3, MIR548AL, ARHGEF16, PAK4,
CSRNP1, LRRC52, EMILIN3, FLOT1, RGS22, BLTP1, SNX30, SSC4D, OR4D5, LRCH3, BEX5, KCNH8, C6orf52, HBG2, ABLIM3, GALNT13-AS1, GIMAP4, MAN2C1, ST6GALNAC6, CALR3, FASTK, APBA1, C3orf22, TNP2, KDM3B,
CTBS, GSTA1, PRKCQ, KRT10-AS1, CLDN17, GPR31, GFRA1, MAP3K1, SLC67A1-AS, IL21, MAOB, KAT6A, POPDC1, RWDD1, SRARP, IL18R1, ACCSL, ZNF799, SCARF1, SNX29, TCP10L3, OCSTAMP, OR1K1, FAM24B, ITIH4,
CCL26, GPC3, PLAAT4, PAK2, UBAP2, HCN3, ZNF18, TRIP4, ZNF793, MIR6083, CDK11A, CHST7, ZNF398, MIR520D, ARNT, OR6K6, ELF3, YWHAQ, ATL1, C5orf52, NOD2, MIR548V, NFYB, KBTBD13, HLA-DRB1,
PDCD10, BAZ1A, TIAM1, IL4, SFTA2, IL1RAP, CABLES2, CNPY3, CIROZ, NCALD, SAGE1, MIR1253, CHAC1, SPRY1, COA1, SLC35E3, MIR3921, OGG1, RNF13, MMGT1, KLHL10, TRPV3, BPTF, IL17RD, MIR6817,
TAAR6, HECW1, MIR6885, MIR4490, NHS, FAM131C, BTNL8, RNF123, SAA2-SAA4, SPCS1, MIR3975, TBC1D17, RELB, ADRB2, MYOF, LHCGR, CLEC18A, ZNF577, USP53, SERINC4, STAT3, OR4K17, UNC13B, FKBP1B, GALC,
100616448, FUT9, EPB42, SEPTIN10, WFDC10B, PCDH18, FRK, AKR1B15, ADAM7, CDX4, NOVA2, VMP1, MIR5009, FAM186B, MIR4495, TMTC4, SCML2, ZFHX2, SLC25A43, QKI, CRYBB3, LYNX1, BLOC1S2, MIR152, MIR4458,
TMPRSS6, ARMCX1, USP30, OR2T27, CLEC4A, CHRNA6, PCDHA9, F9, SHROOM2, HNRNPCL3, HNRNPCL1, CERS2, TIPE1, MGAT4D, CHRNA10, TBL1X, TAOK1, EVC, NHLH2, MIR921, SLCO4C1, ACSL4, GNPTAB, CLCN5, RNF111,
ENG, HBB, LPCAT3, TMEM233, MAGED1, POU2AF3, MIR5003, ZNF558, CARD10, CNOT12, IFT25, GUCY2D, LY9, SUPT20HL2, TRPA1, PIGN, BHMT2, FAM110A, ZNF579, ACTL7A, JRKL, RORC, GRAMD1B, KLF8, OSGEPL1,
ATP5F1C, SEC14L1, AHCYL1, DKK2, C11orf96, H4C1, BRIP1, ELOVL1, H3C12, BTN2A1, AVPR1A, MIR1915HG, HSD11B2, SECISBP2, AOC2, CCN5, USP22, NOS1, RHOU, TSPAN13, EML4, FZD2, RBM18, SPRY2, ATP11AUN,
MIR4653, OR7D2, PAX6, CT45A1, COLQ, CRISP3, ZNF566, MSRB1, FMR1NB, CLMN, KDM4A, SORCS2, HAS2, CTSD, ASB13, LAMP2, TET1, MIR335, SLITRK6, CPA4, TANGO2, LINC02874, CYP2A13, PLEKHG7, CNGA2,
MON1B, GRN, SLC22A16, ADIRF, CIMIP2B, CDKN2D, CEACAM1, ZCCHC13, PRM3, ZFHX4, CTTNBP2NL, INAFM1, CORO2B, IKBKG, CDHR5, FAM8A1, MRPS33, HGC6, PCDHGA6, LRRC34, ZNF709, C10orf90, ADAT1, OR2G2, RPH3AL,
SLC12A3, GANAB, LMOD1, LINC02902, SOX6, GABRR1, DRD2, ETS2, NCK1, BRAP
